Organism: Homo sapiens
Source: Enrichr library L1000 Kinase and GPCR Perturbations
Set type: genes differentially expressed after knockdown, knockout, mutation or overexpression of the named gene
Resource: https://clue.io/

Up-regulated or higher (300):
ACAD10, ACBD3, ACLY, ACOT11, ADAM15, ADAM29, ADAMTS20, ADAMTS8, ADARB2, AGMAT, ALDH6A1, AP4E1, APAF1, APOO, AQP9, ARB2A, ARHGDIA, ARK2N, ARL3, ASB4, ASIC3, ATF1, ATG10, ATP10A, ATP1B2,
ATP2B3, ATXN3, ATXN3L, AVPR1A, BCO1, BCOR, BRDT, BTF3P11, C13ORF41, C6orf120, CACNA2D3, CATSPERG, CBLIF, CD33, CDC25C, CDC6, CDH10, CDK13, CDK17, CDKL1, CDKN2B, CENPQ, CEP250, CEP97, CETN3,
CGA, CHD2, CHMP2B, CHMP5, CNOT8, COL4A1, COL4A3, COQ7, COQ8B, CORT, COX15, CSTF2T, CTAGE1, CTAGE11P, CTPS2, CYP2C8, CYSLTR2, DBT, DCAF8, DDX4, DELEC1, DENND5B, DESI2, DGUOK, DHRS2,
DIAPH2-AS1, DMC1, DNAI4, DPY19L1P1, DZIP3, EBI3, EEA1, EGF, ELAC1, ELSPBP1, EPS8L2, F2RL1, FAM13C, FAM174B, FAM215A, FAM224A, FAM53C, FAM76A, FBXO22, FEM1B, FH, FLT1, FNDC11, FOS, FRAS1,
GAD2, GLRB, GMNN, GPR25, GPR75, GPX5, GSPT1, GYS2, HAO1, HDAC1, HNRNPA3P1, HOXD12, HR44, HSP90B1, HTN1, ID2, ID2B, IFIT2, IFNA1, IFNA14, IFNA2, IFNA5, IL1RAPL2, IL3, INHBA,
INPP4A, INPP5F, IQSEC2, IRF5, KCNA1, KCNK13, KDM4D, KDSR, KIAA0087, KIF15, KIF5A, KIR3DL3, KLC1, KLF3-AS1, KLHL11, KLHL12, KNL1, KPNA5, KRT36, KRTAP2-4, LAMB4, LIG3, LIMD1, LINC00588, LMBRD1,
LMTK2, LOC100127886, LOC145678, LOC57399, LPIN1, LRRC49, LTC4S, MALT1, MAMLD1, MAP1LC3C, MAP2K5, MASP1, MC5R, MCM4, MFF, MLC1, MLLT10, MLNR, MMACHC, MOB3B, MROH7, MRPL20, MRPS18C, MUC7, MYO7B,
NAP1L2, NCK2, NFASC, NMBR, NME7, NPPB, NR6A1, NSL1, NSUN7, NUP153, NUP93, OARD1, ODF2, OFD1, OR11A1, OR2F2, OR2S2, P2RY1, PAPOLB, PARPBP, PBRM1, PCDHGA8, PCDHGC3, PCYT1B, PDCD6IP,
PEX5L, PGAP4, PGM3, PHACTR2, PIAS2, PIK3C2A, PLA2R1, PLK4, PLSCR2, POLG, POLH, PPIE, PPM1D, PPP2R2B, PRDM5, PREP, PRKAA2, PRKAG2, PRRG3, PSAT1, PSD3, QKI, QPCT, QSER1, R3HCC1L,
RAB3GAP2, RALGPS1, RAP2B, RAPSN, RBM28, RHCE, RIMS1, RIT2, RRAS, SAA3P, SCN8A, SEMA3B, SERPINB10, SET, SH3TC2, SHH, SLC12A5, SLC14A2, SLC22A6, SLC35E2A, SLCO1A2, SMAD5-AS1, SMIM2, SNAPC3, SNHG20,
SNX3, SOX15, SP3P, SPA17, SPACA1, SPINK2, SPINT3, SPO11, SSRP1, STX16, STX17, STX7, TCEAL1, TCP10L, THAP9, TIAM2, TLR4, TMEM120B, TMOD2, TMSB15B, TP53BP1, TPM1, TTTY15, TUBG2, UBE2D1,
UBE2D2, UGT2B15, UPF2, USP6NL, VPS53, WAPL, WDR48, YES1, ZBTB25, ZBTB6, ZBTB7C, ZC2HC1A, ZC2HC1C, ZC3H14, ZCWPW1, ZFR, ZFY, ZIC4, ZNF236, ZNF334, ZNF391, ZNF460, ZNF780B, ZNF787, ZSCAN12

Down-regulated or lower (300):
TBKBP1, GRIN2C, FRMPD1, CARD14, COMMD9, KCTD17, UNC45A, GRTP1, GDF5, RTEL1, ZSCAN32, ZNF646, LZTR1, ARHGAP1, LOC100129648, APOE, EVA1B, TROAP, ZWINT, TRBC2, DDX41, GOLGA8G, BAZ2B, FGF23, ZNF74,
CPN1, LIMK1, RBM17, LENEP, NDUFA9, CYP2C19, ZKSCAN3, RND3, GAST, NUBP2, FZD4, PCDH12, USP5, SMO, RDH8, NAA80, TNK1, TMEM8B, RORB, ALOX15B, LOC100131532, CTSW, CDX2, OR10C1, UGGT1,
MOS, LOC100506571, PHF2, FSTL4, PSMD9, LOC79015, PHF24, SUPT20H, SLCO1B1, TTC17, KLF11, REEP2, GJA1, PHEX, ARHGEF17, AOC4P, PFKFB2, CELA2B, VAV3, MCM5, FKSG49, FASLG, GFER, GADD45GIP1, HFE,
TNFRSF13B, F11, PDE1B, ACTG2, JAK3, POLL, DRC11, ADAP2, IFNA6, SMYD5, EFNA5, LOC730227, PSPN, S1PR2, LINC02249, ABCC8, PTCH2, NFKB2, ZFPL1, PLEKHG6, AQP2, HOXB3, OLFML2A, LY6G5C, PBXIP1,
MSN, SSX2IP, TRIP11, GRM4, LOC80054, NPFF, THAP3, PROC, LORICRIN, SAP30L-AS1, EMC3, ALKBH4, EDA, LOC79999, MIER2, CBARP, GAPDH, TTC23, KCNQ4, ZNF408, NDUFS4, PVT1, CMKLR1, RPLP0, SDC1,
NRBP1, CNNM3, TLN2, CRYGA, CRY2, PRELP, CCKAR, SMPD1, LFNG, C14ORF56, SLC49A3, RXFP3, SULT4A1, ATF5, TBX5, AMBN, GPD1, KCNA4, LINC01565, ASAP3, DNMT1, C3orf36, TRMU, FBXL8, CASR,
ODAD2, ASAP2, GTF2H1, CYP19A1, CLXN, OPRK1, INHBC, ATP2B4, UPK3A, HTR6, AKAP9, EEF1G, UBXN1, CEMIP2, PLD2, EXTL1, ALOXE3, VWA8, NOS1, PXDN, CXCR6, NAGLU, CCDC57, PHLDB1, CFAP74,
VPS37A, FLJ11710, LHX3, TULP1, EYA3, IRS1, CDH22, ADAM12, SNAPC4, ESYT1, ZBTB40, CD86, ZNF549, LOC254896, MRM2, ALPG, WNT8B, TLE6, FGFR4, DDX47, CFAP410, CCDC92, KRT32, MAST2, ADAM30,
FBP2, UCP3, RNF208, IGHG1, B4GALT7, FASTK, KAZALD1, ZMPSTE24, WDR55, GMCL1, SLC30A5, G6PC2, ATG2A, CD2BP2, GRPR, RBM12B-AS1, SEC24C, EBF2, RHO, ZNF335, TEDAR, PYHIN1, CEACAM4, GDNF, FOXA2,
EDAR, TIMM10B, MBD3, LUZP4, PLEKHA5, TRHR, DHX38, HSPB7, ALOX12B, RNF40, DRD2, GDI1, TRPV5, GAGE1, PIN1P1, IMP4, YWHAH-AS1, MS4A5, UMPS, GCGR, RPS24, MTNR1B, MTMR3, MC1R, ANGPTL3,
PTOV1, FBRS, POU6F1, MED22, MTO1, AIF1, GFRA3, TERF2IP, MTOR, SSX7, CD1C, NCLN, TBX6, LOC157627, FCN2, ABCA2, MRPS18A, H2AC4, ADAM2, KLF1, GPR50, RNF25, CNGA3, PKNOX1, REXO4,
SREK1, CPTP, ALG12, TAF6L, TCL6, LIN37, C3AR1, PDE4A, ASMTL-AS1, LMAN1L, MGAT3, KLHL22, TEX13B, SLC9A7, WNT6, RPL7A, PPP1R12B, ZMAT4, RPS28, PRLH, MRPL48, RPS17, RPS3A, PEX14, DUS2

Gene set: CXCR7 knockdown 96h HA1E
